Organism: Homo sapiens
Source: Harmonizome dataset NIBR DRUG-seq U2OS MoA Box Gene Expression Profiles
Set type: drug perturbation
Association: gene-drug perturbation associations by differential expression of gene following drug perturbation
Measurement: gene expression by RNA-seq

Increased expression (8):
RHOG, PPDPF, APRT, CSF3, MDK, CAMK1G, SHISA7, RPS27

Decreased expression (4):
JPT1, WIZ, RPL32, TM9SF1

Gene list: AE-79-LG46_0.01uM
Dose=0.01uM, Gepirone (Novartis, 55191)
Link: https://pubchem.ncbi.nlm.nih.gov/compound/55191
